Organism: Homo sapiens
Source: Enrichr library LINCS L1000 Chem Pert
Set type: genes differentially expressed after treatment with a drug or compound
Resource: https://clue.io/

Up-regulated or higher (9):
- AKAP13 (A-kinase anchoring protein 13)
- CGA (glycoprotein hormones, alpha polypeptide)
- EIF4B (eukaryotic translation initiation factor 4B)
- KCNF1 (potassium voltage-gated channel modifier subfamily F member 1)
- MARS1 (methionyl-tRNA synthetase 1)
- PRPF4 (pre-mRNA splicing tri-snRNP complex factor PRPF4)
- PTMA (prothymosin alpha)
- TBC1D1 (TBC1 domain family member 1)
- WASHC3 (WASH complex subunit 3)

Down-regulated or lower (12):
CACNA1I EYA2 SMC4 HCN2 TP53BP1 NALF2 CACNB1 ATP5MJ LDB3 GATA3 KCNJ16 AKAP13

Gene set: CPC014 HA1E 6H-stock2s-79598-10.0
